# transfection with siRNA targeting metastasis suppressor CDH11 GSE53668 mcf7:247

Organism: Homo sapiens
Source: Enrichr library MCF7 Perturbations from GEO
Set type: genes differentially expressed in MCF7 cells after a perturbation
Resource: http://www.ncbi.nlm.nih.gov/geo/

Up-regulated or higher (317):
ABRACL, ACKR3, ACSL3, ACTL6A, ACTR10, AK3, AKR1C1, AMIGO2, AMZ2, ANXA4, AP3S1, APPBP2, ARL4A, ARL6IP1, ARL6IP5, ARL8B, ARMCX1, ARMCX3, ARPC1B, ASS1, ATP2B1, ATP5F1E, ATP5MC3, ATP5ME, ATP5MG,
ATP5MJ, ATP5MK, ATP6AP1, BAG3, BAMBI, BLOC1S2, BTBD1, BTG1, BZW1, CALCR, CAPZA2, CBX3, CCDC59, CCNG1, CD164, CD24, CDIPT, CDV3, CEBPB, CETN2, CHMP2B, CIAO2A, CLIC3, CMPK1, COPS5,
COX5B, COX6A1, COX6C, COX7A2L, COX7B, CPNE3, CRYZ, CSDE1, CYC1, CYP1B1, CYRIB, DBI, DCAF6, DCPH1, DCTN4, DDIT4, DHX15, DHX40, DLD, DPM1, DSTN, DYNC1I2, DYNLL1, DYNLT1, DYNLT2B,
EEF1A2, EEF1B2, EEF2, EEIG2, EIF2A, EIF3E, EIF3H, EIF4A2, ENOPH1, ETFA, FREM2, FTH1, FTH1P5, FZD6, GABARAPL2, GAS5, GCSHP5, GDI2, GMFB, GNA13, GNAI3, GNG10, GOLPH3, GREB1, GSTM3,
GTF2IP1, H2AC6, H2BC12, H2BC12L, H2BC21, H2BC5, H2BC9, HADHB, HIF1A, HLTF, HMCN1, HMGN4, HNRNPH2, HNRNPK, HSP90AA1, HSPA1A, HSPA8, HSPE1, IDH1, IER3, IQGAP1, IRF2BPL, IRX3, ISCU, ISG15,
ISOC1, ITM2B, ITPRID2, KIF5B, KLF10, KPNA2, KRCC1, KTN1, LAMTOR1, LAPTM4B, LGALS1, LOC728825, LTA4H, LXN, MAL2, MAPK6, ME1, MEST, METRNL, MICU2, MMADHC, MORF4L1, MORF4L2, MORN2, MPLKIP,
MRPL32, MRPL36, MRPS21, MT-CO3, MT1HL1, MTHFD2, MTPN, NAA50, NAP1L1, NARS1, NAT1, NCKAP1, NDUFA1, NDUFA12, NDUFC1, NECAB1, NEK7, NET1, NOL11, NPC2, NPTN, NPY1R, NRAS, OLA1, OPHN1,
ORC3, OSBPL9, OSR2, PABPC3, PABPC4, PAPSS2, PARD6B, PCMT1, PCNP, PDCL3P4, PDLIM1, PFDN4, PJA2, PLEKHF2, PLK2, PNMA1, POLR1D, PPA1, PPM1D, PPP1CC, PRDX1, PRDX5, PRELID3B, PRMT6, PSAP,
PSMA4, PTGES3, PTMAP5, PTP4A1, PTTG1IP, QPRT, RAB5A, RAP1B, RAP2C, RBBP7, RDX, RND3, RNF11, RNF149, RPA3, RPL10A, RPL13A, RPL17, RPL18AP3, RPL19, RPL22, RPL26, RPL27A, RPL28, RPL35A,
RPL36AL, RPL37, RPL4, RPL5, RPL7, RPL7A, RPL9, RPS13, RPS14P3, RPS26, RPS27A, RPS27L, RPS4X, RPS6KB1, RPS8, RPS9, RTN4, RTRAF, SCD, SDCBP, SEC23A, SELENOF, SEMA3C, SEPTIN2, SERINC1,
SF3B1, SH3BGRL, SLC25A24, SLC25A43, SLC25A6, SLC38A2, SLC7A5, SMG8, SMIM15, SMIM26, SNHG29, SNHG6, SNHG8, SNRPE, SNX2, SNX6, SRP19, SRSF9, SSB, STAG2, SUCLA2, SUCO, SULF2, SUMO2, SYTL5,
TARS1, TATDN1, TBC1D9, TBCA, TBK1, TCEA1, TCEAL4, THOC7, TJP1, TM9SF2, TMA7, TMBIM6, TMED2, TMEM123, TMEM14C, TMEM64, TMX1, TOMM7, TPBG, TRAM1, TXN, TXNDC9, UBA2, UBE2E3, UBL3,
UGDH, UGP2, UQCRB, USP32, USP32P2, VAMP7, WSB2, XPOT, YME1L1, YTHDF3, YWHAZ, ZFAND1, ZFAS1, ZFP36L2, ZNF146, ZNF217, ZNG1A

Down-regulated or lower (283):
FTSJ3, SLC35B1, APRT, CDK2AP1, LAPTM4A, VDAC2, RPL18, TMEM205, UXT, CA2, MBOAT1, CKS2, BUB1B, MT-ND2, LINC00992, BCAP31, DYNLT3, GNPNAT1, SAC3D1, MRPL49, CCT7, RPS2, PSMC5, NTAQ1, BLVRB,
MRPL10, HMGB1, RUVBL2, RNASEH2A, C19orf53, CD81, RPS29, FAU, LGALS3, TBCB, GAPDH, UBE2S, CDKN3, ITGAV, RPN2, NOMO2, PCLAF, AURKA, EIF3CL, CAPNS1, KIF20A, H2AX, YBX1, CELSR2, BRD2,
TMEM147, LDHA, UFD1, CLU, PRR11, EDF1, ELOVL7, POLR2L, GATA3, TRMT5, HES4, HNRNPD, ID1, NPIPB5, FDPS, NTMT1, NDUFAB1, HNRNPAB, TOB1, PTTG1, SNRPC, TMSB10, RPL30, SKA2, SYNGR2,
PUF60, NBPF9, NFKBIA, FABP5, PCBP1, PPP1CA, CENPN, H4C3, HMGN1, CSNK2B, TUBA1C, CDK1, NDUFS6, EEF1A1P9, LRP11, UBE2M, UCP2, SRP9, AP2S1, EPCAM, SET, STRA13, RPL32, DUS1L, RPS16,
H3P6, SMIM14, BRI3BP, NGRN, RPLP0, NPDC1, TUBB, RPL27, CDC25B, MRPS23, CDC37, TPX2, GNAS, CDC20, SRRM1, MYBL2, PSMD4, NPM1, SFXN2, TALDO1, ARPC3, S100A13, RPS17, MT-ND3, EIF4H,
CD9, SRPRA, RPS21, TRIP13, STC2, H3-3B, GINS1, WDR83OS, NBPF10, PSMC4, TSPAN13, DHCR24, UBE2C, SF3B2, PSMB6, TUBB4B, PRDX4, PSME2, MICA, RRM2, PSMC1, EIF3K, ALYREF, TXNDC5, MLEC,
SERF2, RAB8A, CENPA, TUBA1B, TOMM20, SNRPB, ADRM1, MIR21, MLPH, NBPF15, GLRX2, SLC25A3, DDX39A, MCM7, PRC1, TUBA1A, ARPC1A, NME1, RCC2, LSM4, MCM2, SELENOW, RPL13AP6, HMMR, MRFAP1,
CBX1, SLIRP, CDK4, TK1, ACTB, ECHS1, HMGN2, SEC13, RPL41, TMEM106C, POLR3K, AGR2, CRELD2, MT-ND4, SAPCD2, S100P, RACGAP1, PSMC3, PSMD2, NDUFB10, RPS18, EIF4A1, ANAPC11, TOMM6, BOLA2B,
PEBP1, PSMB1, COPS6, NRCAM, WAC-AS1, TXNIP, FUNDC2, H2AZ1, TIMM50, PKD1P1, EIF3D, ACTG1, POLR2G, RPL12, SNRNP25, S100A16, GLA, POP4, KARS1, FEN1, RPL15, TRIAP1, EIF5A, PFN1, HNRNPL,
PRPF8, HDGF, H2AZ2, XBP1, TRIM28, PRELID1, AGR3, CFL1, NANS, RPS25, TCEAL3, GTF3C6, MRPS34, PKM, SETD1B, RPSA, DYNC2I2, DCXR, NHP2, SCCPDH, PSMD14, SNRPG, GPRC5A, DIABLO, CLTC,
RPL35, DAD1, DYNLL2, PHF5A, FXYD3, SCUBE2, RPP21, GLRX5, DKC1, PTMA, GABARAP, TYMS, BANF1, C1QBP, ODC1, MRPL27, MRPL58, LCMT1, SERPINA3, MT-CO2, PSMD8, ENO1, TUBB3, DDX47, NUSAP1,
LIG1, EEF1A1, LRRC47, RPS19, KIF4A, RAD51C, TIMP1, KRT18

Study: GSE53668
